Set: trichostatin A-4388
Species: Homo sapiens
Database: Harmonizome dataset CMAP Signatures of Differentially Expressed Genes for Small Molecules
Set type: small molecule perturbation
Association: gene-small molecule associations by differential expression of gene following small molecule perturbation
Measurement: gene expression by microarray

Increased expression (98):
- MAP1B (microtubule associated protein 1B)
- ST3GAL5 (ST3 beta-galactoside alpha-2,3-sialyltransferase 5)
- SLC17A7 (solute carrier family 17 member 7)
- SELENOP (selenoprotein P)
- CRISPLD2 (cysteine rich secretory protein LCCL domain containing 2)
- GEM (GTP binding protein overexpressed in skeletal muscle)
- KIF21B (kinesin family member 21B)
- CORO1A (coronin 1A)
- NXN (nucleoredoxin)
- CDKN2D (cyclin dependent kinase inhibitor 2D)
- GLRX (glutaredoxin)
- CYLD (CYLD lysine 63 deubiquitinase)
- RGCC (regulator of cell cycle)
- TUFT1 (tuftelin 1)
- VWA5A (von Willebrand factor A domain containing 5A)
- FYN (FYN proto-oncogene, Src family tyrosine kinase)
- OTULINL (OTU deubiquitinase with linear linkage specificity like)
- SERPINB5 (serpin family B member 5)
- RNASE4 (ribonuclease A family member 4)
- RAI2 (retinoic acid induced 2)
- ACSBG1 (acyl-CoA synthetase bubblegum family member 1)
- RGS2 (regulator of G protein signaling 2)
- PRPH (peripherin)
- SYNE3 (spectrin repeat containing nuclear envelope family member 3)
- CYP46A1 (cytochrome P450 family 46 subfamily A member 1)
- PLLP (plasmolipin)
- SFXN3 (sideroflexin 3)
- EFNA3 (ephrin A3)
- SH3GL3 (SH3 domain containing GRB2 like 3, endophilin A3)
- RGL1 (ral guanine nucleotide dissociation stimulator like 1)
- DENND3 (DENN domain containing 3)
- CA5B (carbonic anhydrase 5B)
- ELOVL4 (ELOVL fatty acid elongase 4)
- NIPAL3 (NIPA like domain containing 3)
- BAIAP3 (BAI1 associated protein 3)
- MUC3B (mucin 3B, cell surface associated)
- DNAI7 (dynein axonemal intermediate chain 7)
- GRK5 (G protein-coupled receptor kinase 5)
- GABARAPL1 (GABA type A receptor associated protein like 1)
- SERPINI1 (serpin family I member 1)
- MAPRE2 (microtubule associated protein RP/EB family member 2)
- FKBP1B (FKBP prolyl isomerase 1B)
- SLC30A3 (solute carrier family 30 member 3)
- SAT1 (spermidine/spermine N1-acetyltransferase 1)
- CYRIA (CYFIP related Rac1 interactor A)
- PADI3 (peptidyl arginine deiminase 3)
- ANG (angiogenin)
- ITM2C (integral membrane protein 2C)
- AHNAK2 (AHNAK nucleoprotein 2)
- RTN2 (reticulon 2)
- PIK3CD (phosphatidylinositol-4,5-bisphosphate 3-kinase catalytic subunit delta)
- ZBTB18 (zinc finger and BTB domain containing 18)
- MLXIPL (MLX interacting protein like)
- HEY1 (hes related family bHLH transcription factor with YRPW motif 1)
- STON1 (stonin 1)
- ANGPTL4 (angiopoietin like 4)
- NAP1L3 (nucleosome assembly protein 1 like 3)
- CSRP2 (cysteine and glycine rich protein 2)
- RASGRP2 (RAS guanyl releasing protein 2)
- XYLT1 (xylosyltransferase 1)
- ZCCHC24 (zinc finger CCHC-type containing 24)
- FSCN1 (fascin actin-bundling protein 1)
- ITPR1 (inositol 1,4,5-trisphosphate receptor type 1)
- EFNB3 (ephrin B3)
- ZDHHC11 (zDHHC palmitoyltransferase 11)
- SERPINB9 (serpin family B member 9)
- ZNF204P (zinc finger protein 204, pseudogene)
- THEMIS2 (thymocyte selection associated family member 2)
- DNAJC6 (DnaJ heat shock protein family (Hsp40) member C6)
- HOXA1 (homeobox A1)
- STXBP1 (syntaxin binding protein 1)
- ULBP2 (UL16 binding protein 2)
- DHRS2 (dehydrogenase/reductase 2)
- ALDOC (aldolase, fructose-bisphosphate C)
- TBXA2R (thromboxane A2 receptor)
- CLGN (calmegin)
- CCNA1 (cyclin A1)
- NES (nestin)
- HYAL1 (hyaluronidase 1)
- RUNDC3B (RUN domain containing 3B)
- ARMCX2 (armadillo repeat containing X-linked 2)
- GLDC (glycine decarboxylase)
- TIMP3 (TIMP metallopeptidase inhibitor 3)
- SERPINE1 (serpin family E member 1)
- NRTN (neurturin)
- LIMA1 (LIM domain and actin binding 1)
- DNAJC12 (DnaJ heat shock protein family (Hsp40) member C12)
- DPYSL4 (dihydropyrimidinase like 4)
- CEP112 (centrosomal protein 112)
- CDKN1C (cyclin dependent kinase inhibitor 1C)
- RPL3L (ribosomal protein L3 like)
- SYT11 (synaptotagmin 11)
- MAOA (monoamine oxidase A)
- ASAP3 (ArfGAP with SH3 domain, ankyrin repeat and PH domain 3)
- CXADR (CXADR cell adhesion molecule)
- MAP1A (microtubule associated protein 1A)
- PLCG2 (phospholipase C gamma 2)
- SIRT4 (sirtuin 4)

Decreased expression (99):
ACKR3, ADNP, ADRA2C, AEN, ALOX12P2, AP4M1, AP5S1, BATF, BCAR3, BRINP3, C5AR2, CALHM2, CAPN15, CBFA2T3, CCND1, CCNO, CDC50B, CLCF1, COA7, CTCF, DKK1, EGR3, EHMT1, ERMAP, FAM30A,
FAS, FJX1, FOXD1, GABPB1, GPR87, GTF2I, GTF2IRD1, H1-3, HIRIP3, INHBB, IRS1, IRX5, ITPKB, KCTD15, KEAP1, KMT5B, LANCL2, LMNB1, LRFN4, LRRC41, LY6G5C, MACROH2A2, MCM9, MEPCE, METTL16,
METTL8, MSL1, MYC, NRIP1, NSMAF, NUAK1, P2RY6, PCDHB3, POGK, PPAN, PUS7L, R3HCC1L, RASGRP1, RBM23, RIPK1, SEMA4A, SEMA4C, SETD1B, SFMBT1, SLC6A14, SMG9, SNHG20, SOX12, SREK1, STAG1,
STBD1, STC2, TLCD3A, TMPO, TOE1, TRIB3, TRIM8, TRPS1, TSKU, UBXN8, UCK2, UNC93B1, VPS54, XBP1, YJU2, ZBED1, ZBTB22, ZFP36L2, ZHX2, ZIC1, ZNF573, ZNF675, ZNF692, ZNF787
